CPC008 A375 24H-BRD-K14711204-10.0
Homo sapiens, Enrichr library LINCS L1000 Chem Pert

Set type: genes differentially expressed after treatment with a drug or compound
Resource: https://clue.io/

Up-regulated or higher (80):
AASS ACSF2 ADSL ARHGEF10 ARHGEF12 ASAP2 ASPN BNIP3 CBLL1 CCR1 CEP104 CLCNKB CLDND1 CLEC10A CNPPD1 COCH CPD CYP1A2 DECR2 DUSP6 EPS15 FBLN2 GAPDH GFPT2 GGCX
GOSR1 HNRNPH3 HTR5A HUNK HUS1 IDUA IGHM IGKC IL16 IL17RB INPP5B ITGA4 ITGB2 KCNJ12 KDM4A KDM6A KPNB1 KRT4 LPAR2 LY75 MLN MRM1 MTMR4 NOP14-AS1 NPEPL1
NPHP4 NPM1 NPM3 NPRL3 NRXN2 OGFOD1 PARM1 PATJ PIGF POU3F2 PPIA PPP6R1 PRPF4 PTPN21 REEP4 REEP5 RPAIN SHTN1 SORBS1 TBC1D1 TCF20 TFCP2 TMEM59L ULBP1 WASHC3
WFDC8 WSB1 ZCCHC24 ZNF669 ZWINT

Down-regulated or lower (158):
FGFR2 CCL5 CEP57 FAM163A ZP2 CCND3 ZYX DNAJC3 COASY ACTC1 CASP3 ESS2 NOP14-AS1 CHI3L1 PRB1 LSR CPNE3 DLG3 AUP1 PIN1 CNOT4 ABCA5 ZNF839 PGAP4 EIF4B
FAM50B STX1A CEP83 DNAH17 ITGB3BP CYB5B CASKIN2 CPD CRYGC GYPA GFER PGRMC1 B4GALT1 AAK1 CAPRIN2 ZNF783 GATA4 PRKAR1B HFE HMGCR C2 ZPBP ZNHIT6 EWSR1 AP1S1
ADM EEF1D CSPG5 UBE2J1 DCPS BHLHE40 DUX1 DGKZ HMGCS1 FST EZH1 ABLIM1 AMIGO2 CRYGA SLC25A16 AK1 DSCR4 ARFGEF1 DEPDC5 COL8A1 ATPAF2 ADGRB3 CCNL1 BIN1 CDK1
AKR1C1 DCAF7 RETREG2 ABCG4 ARHGAP25 CCDC40 CMPK1 CCL18 BBS7 EXTL1 FLT1 ZDHHC6 ADSS2 EPHB2 ERAP1 CISD1 PVRIG SGF29 NFE2L2 BRF1 RAB4A ARPP19 BLCAP SLC35F6 CHRNG
NALF2 ARL4C DYRK1B RXYLT1 ZSCAN12 MAPKAPK5 MELK KHDC4 DUSP4 ACYP2 FAM131B ACRV1 RASGRF1 DENR CCHCR1 DHRS2 CACFD1 EHMT1 INPP1 CLN3 DNAJC4 ATF7IP CAB39 ADAMTS9 AP1S2
DCP1A PSME2 GFI1B AGRN CGGBP1 BZW1 CYP2A7 PIK3C2B ALOXE3 EXT2 DTX3 RBM15B FAM120A EBP HGFAC ARRB2 CD1B ZNHIT2 SEC22B CHD7 GBP2 CCDC33 BACE2 TPD52L2 ABCF3
HADHB PLXND1 DNTTIP2 SGCB DBP ZNF79 DSG2 CDC42BPA
